Gene set: BRD-K93034159_-666_MCF7_6.0_h_10.0_um
Species: Homo sapiens
Database: Harmonizome dataset LINCS L1000 CMAP Signatures of Differentially Expressed Genes for Small Molecules
Set type: small molecule perturbation
Association: gene-small molecule associations by differential expression of gene following small molecule perturbation
Measurement: gene expression by L1000 assay

Increased expression (15):
TFAP2B, FOSL1, KRT7, GADD45A, MUC5B, SELENOP, AGR2, CXCL8, EMP1, GSTM3, CCNE2, SRGN, AMIGO2, ABCC3, DHRS2

Decreased expression (51):
- 1060P11.3
- ACP3 (acid phosphatase 3)
- ASPM (assembly factor for spindle microtubules)
- AURKA (aurora kinase A)
- BMP4 (bone morphogenetic protein 4)
- BPTF (bromodomain PHD finger transcription factor)
- BUB1 (BUB1 mitotic checkpoint serine/threonine kinase)
- CCNB2 (cyclin B2)
- CCNF (cyclin F)
- CD38 (CD38 molecule)
- CDCA3 (cell division cycle associated 3)
- CDCA8 (cell division cycle associated 8)
- CDK6 (cyclin dependent kinase 6)
- CENPA (centromere protein A)
- CENPE (centromere protein E)
- CENPF (centromere protein F)
- CKS2 (CDC28 protein kinase regulatory subunit 2)
- DEPDC1 (DEP domain containing 1)
- DLGAP5 (DLG associated protein 5)
- DNM1L (dynamin 1L)
- GTSE1 (G2 and S-phase expressed 1)
- H2BC8 (H2B clustered histone 8)
- HMMR (hyaluronan mediated motility receptor)
- KIF14 (kinesin family member 14)
- KIF18A (kinesin family member 18A)
- KIF20A (kinesin family member 20A)
- KIF23 (kinesin family member 23)
- KIF4A (kinesin family member 4A)
- KPNA2 (karyopherin subunit alpha 2)
- KRAS (KRas proto-oncogene, GTPase)
- LCN2 (lipocalin 2)
- MKI67 (marker of proliferation Ki-67)
- MSMB (microseminoprotein beta)
- NDC80 (NDC80 kinetochore complex component)
- NEK2 (NIMA related kinase 2)
- NUSAP1 (nucleolar and spindle associated protein 1)
- PBK (PDZ binding kinase)
- PCP4 (Purkinje cell protein 4)
- PLK1 (polo like kinase 1)
- PRC1 (protein regulator of cytokinesis 1)
- PSRC1 (proline and serine rich coiled-coil 1)
- PTTG1 (PTTG1 regulator of sister chromatid separation, securin)
- RARRES1 (retinoic acid receptor responder 1)
- RPS4Y1 (ribosomal protein S4 Y-linked 1)
- TARP (TCR gamma alternate reading frame protein)
- TMSB15A (thymosin beta 15A)
- TOP2A (DNA topoisomerase II alpha)
- TPX2 (TPX2 microtubule nucleation factor)
- TRD (T cell receptor delta locus)
- TTK (TTK protein kinase)
- UBE2C (ubiquitin conjugating enzyme E2 C)
